Organism: Rattus norvegicus
Source: Enrichr library DrugMatrix
Set type: genes differentially expressed in rat or human cells and tissues after a compound
Resource: https://ntp.niehs.nih.gov/drugmatrix/

Up-regulated or higher (321):
Procr, Cox5a, C1s, Ybx1, Pik3cd, Hck, Plpp3, Marcksl1, Lgalsl, Bri3, Dstn, Snx33, Rps7-ps20, Cd14, Sulf2, Etnk1, Fndc3b, RGD1561181, Cept1, Mif, Ackr3, Usp18, Gstt3, Rps17, Itm2c,
Vcam1, Vmp1, Pgam1, Plcg1, Ninj1, Tgoln2, Txn1, Unc93b1, Tmt1a, Glul, Tgm2, Slc25a36, Calm2, Cd63, Enpp2, Col4a1, Ifit3, C1h19orf12, Sypl1, Lrg1, Aif1, Snrpb, Ccn2, Acp5, Spag9,
Eif2s1, Adam15, Cxcl12, Rpl32, Oas1k, Pttg1ip, Tjp1, Plaat3, Serpina3n, Ddi2, Trim28, C1qb, Ube2b, Psma6, Btbd1, Sptbn1, P4hb, Rpl10a, Lrp1, Srsf5, Lamp2, Rbm39, Tspan3, Xdh, Aldh3a2,
Tmem176a, Hmox1, Tcf4, Son, Pan3, Hnrnpa1, Lgals3, C1qa, Zfp36l1, Irf7, Irf2bpl, Klf4, Ldhal1, Il2rg, Cib1, Sdcbp, Dnase1l3, Hspa5, Rps20, Mtmr10, Dab2ip, C1qc, Azi2, Dpp7, Spic,
Clu, Stat1, Laptm5, Tsc22d3, Acaa2, Gpx3, Tuba1b, Gstp1, LOC100910973, Serping1, Cstb, Ubl3, Rapgef5, Akt1, Rps3a, Tmed10, Npm1, Rpl39, Pnp, Asah1, Ece1, Fnbp4, Ctss, Cdc50a, Rpl29,
Pgk1, Zfp36, Fyttd1, Nsmaf, Igfbp3, Depp1, Vps29, Rarres2, Tspan12, Id2, Ccl6, Ldha, RT1-Da, Atp6v1a, Cul3, Sult1a1, Ltap1, Kcnj8, Abcf2, Dock8, Il6st, Gem, Map2k1, Rbm3, Rnase4,
Cyp4b1, Cav1, Rpl23, Gsta3, Akr1a1, Cnpy3, Rack1, Rps10, Smpd1, Cd40, Enc1, Gmfg, Il18, Col2a1, Capg, Il16, Isyna1, Ppp1r18, Gja1, Copa, Tns1, Fcgr3a, Slc40a1, Lcp1, Ccl2,
Psme1, Sod2, Hopx, Sparc, Selenop, Slc38a2, Cxcl11, Vdac2, Ap2m1, Cotl1, Sf3b2, Fgl2, S100a9, LOC120101643, Mxd4, Ptcd3, Fkbp5, Cdo1, Kank1, Uhrf2, Tcf7, Vim, RT1-DMa, Ip6k2, Timp2,
Txnip, Cfl1, Rere, Cxxc5, Prdx1, Fermt3, Rnaset2, Vegfa, Atp13a1, Fos, Cxcl9, Ndfip1, Phb2, Csrp1, Bcap31, Gda, Picalm, Dlc1, Stat3, Cp, Dnpep, Nupr1, Shisa5, Nlrp6, Psmd11,
Fabp4, Macroh2a1, Hpcal1, Rpsa, Mob1a, Acp2, Fcna, Maf, Cebpd, Ltbp4, Irf1, Arf4, Ifngr1, Nedd4, C2, Psmb9, Atp5mc2, Pacc1, Ehd1, Pon2, Acta2, Ndufs7, Plac8, Tmem50a, Pnpla2,
Atp1b1, Tyrobp, Hnrnpk, Laptm4b, Eef1g, Tagln2, Eif5, C17h6orf62-ps1, Psmb10, Nr2f2, Myh9, Notch1, Ttyh3, Adgre5, Zfp36l2, Snw1, Ly86, Cavin2, Mgp, Npc2, Klf6, Hprt1, Map3k12, Slco2b1, Ctsh,
Apoe, Ctsc, Adamtsl2, Samd9, Ctla2a, Atp6ap2, Clic2, Fcgrt, Nfe2l2, Tln1, Mfge8, Btf3, Pts, Snx5, Cavin3, Htra1, Serpinb9, Pecam1, Gdi2, Itgb1, Arap1, Tsen34, Rpl10, Cnot8, Lamp1,
Shank3, Cd36, Gpnmb, Tpt1, Rps8, Bmp2, Gpihbp1, Tap1, Fam120a, Ostf1, Eef1b2, Smap2, Slpi, Gbp2, Plbd2, Srsf11, Rbpms, Pyroxd2, Use1, Ramp2, B3GNT1

Down-regulated or lower (279):
Abcb10, Abhd8, Abtb1, Abtb2, Acyp1, Adora3, Adra1b, Akap4, Alad, Alas2, Alox15, Alpk3, Anapc2, Anp32e, Ap1s2, Arf5, Arhgap11a, Arl5c, Asic3, Asns, Asxl1, Atosb, Atp1a3, Atp5f1a, Atp5mc1,
B3gnt7, Baat, Banf1, Bcas2, Bpgm, Btg2, C9h2orf69, Ca2, Capn15, Capn9, Carhsp1, Cbx5, Ccna2, Ccng1, Cd37, Cd74, Cdc25b, Cdc45, Cdca8, Cdh1, Cdk1, Cdkn2c, Cdr2, Cenpt, Chst10,
Churc1, Cks2, Cndp1, Cox7b, Creg1, Creld2, Cyb5a, Cyp1a1, Dapk1, Dctpp1, Ddx24, Dhrs1, Dhrs11, Dnajc9, Dohh, Dpf1, Dusp2, Dync1i2, Dynll1, Eef1e1, Eif4a1, Eif4e2, Emb, Erp29, Exoc3l4,
Faap24, Fam117a, Fbl, Fcmr, Fcnb, Fech, Fn3k, Foxa3, Foxn3, Fth1, Furin, G0s2, Gadd45a, Gata1, Gatad2b, Gclm, Ghdc, Gldc, Glod5, Gorasp1, Gpha2, Gss, Gsta2, Gypc, H2az2,
Haus4, Hemgn, Hk1, Hmga2, Hmgb2, Hmgn1, Hrg, Hrk, Hspe1, Ibsp, Ifrd2, Il2rb, Incenp, Inhbe, Ipo7, Isca1, Isca2, Jchain, Katnbl1, Kcna2, Kcnn4, Kel, Khk, Kifc1, Klhl22,
Kmt2b, Kmt5a, Lage3, Leng9, Lgals1, Lig1, Limd2, LOC120102456, LOC366772, LOC685548, Lrba, Lsm5, Lyar, Lyl1, Lyz2, Mag, Mbd3, Med1, Med30, Memo1, Mgat3, Minpp1, Mki67, Mkrn1, Mmp14,
Mmp2, Mpp1, Mpst, Mrpl28, Mrps5, Mtus1, Muc17, Myadm, Mybl2, Myo9a, Ncapd2, Ncoa3, Ndufb10, Ndufb8, Ndufv2, Nfe2, Nlgn2, Nptxr, Npy, Nubp1, Nxt1, Orm1, P2rx2, Pabir1, Papss1,
Pcmtd2, Pcsk7, Pecr, Perp, Pgap6, Pip5k1c, Pkd2, Pkib, Pklr, Pld2, Pola2, Popdc2, Ppa1, Ppm1f, Ppp1cb, Ppp1r9b, Ppp4r3a, Prc1, Prdx2, Prelid1, Prf1, Prph, Prpsap2, Psmc2, Psmd4,
Ptpa, Ptpn7, Racgap1, Rai14, Ran, Rapsn, Rec114, Rexo2, RGD1563521, RGD1564906, Rgr, Rhoc, Rmnd5a, Rnf10, Rpl12, Rpl6, Rps5, Rps6, Rrm1, Rrp7a, Rsad2, S100a4, S100b, Sars1, Scn4a,
Selenof, Septin5, Serpini2, Sert1, Setd1a, Sh2b1, Shmt2, Slc4a1, Slc6a18, Slc7a12, Slk, Slu7, Smad5, Smco4, Smox, Snrnp27, Snx3, Spon2, Src, Srrm2, Sstr2, Stk10, Stmn1, Stmp1, Stx1b,
Swi5, Tacr1, Tepsin, Tfrc, Thpol1, Tln2, Tmcc2, Tmem14c, Tnf, Top1, Tpm2, Trak2, Trir, Trnt1, Tubb4b, Ucp2, Urod, Usp2, Usp7, Vamp4, Vipr1, Vps51, Xpo7, Ybx3, Yipf5,
Ypel4, Zfx, Zmat2, Zranb3

Gene list: Leflunomide-60 mg/kg in Corn Oil-Rat-Spleen-5d
